1-Naphthyl Isothiocyanate-30 mg/kg in Corn Oil-Rat-Liver-3d
Rattus norvegicus, Enrichr library DrugMatrix

Set type: genes differentially expressed in rat or human cells and tissues after a compound
Resource: https://ntp.niehs.nih.gov/drugmatrix/

Up-regulated or higher (336):
Acaa1b Acaa2 Acadl Acta2 Adhfe1 Aif1 Akr1a1 Akr7a3 Amfr Anapc11 Anapc2 Ankrd13c Apoa1 Apoe Arf4 Armcx3 Asic3 Atp5f1a Atp5f1c Atp5mc1 Atp5mf Atp5po Atp6v0b Babam2 Bex3
Bola1 Bsg Btf3 C17h6orf62-ps1 C1qa C1s C2 C3 C4bpb Calm2 Calm3 Capn15 Ccl6 Ccng1 Cd74 Cdh1 Cdk1 Cfap20 Chchd3 Chmp5 Chordc1 Churc1 Cib1 Clta Cltc
Clu Cnn3 Comtd1 Cops9 Cox7a2l Cox7b Cpq Cpt1a Cr1l Creld2 Cstb Cth Cxcl9 Cyb5a Cyp1a1 Cyp1a2 Cyp2c22 Cyp2c6 Cyp51 Cyp7a1 Dctpp1 Decr1 Depp1 Diaph1 Dnaja2
Dnajc9 Dnpep Dstn Dusp2 Dynll1 Ebpl Eef1b2 Eef1g Ehhadh Eif2s1 Eif2s2 Eif3g Eif3h Enc1 Epcam Ephx1 Erlin1 Etfb Fabp2 Fads2 Fahd2a Fasn Fgb Fkbp11 Gadd45gip1
Gars1 Gc Gdi2 Ghdc Gk Glrx3 Glyatl2 Gpnmb Grpel1 Gsta2 Gstm1 Gsta3 Gstt3 Guk1 Hadh Hexa Hikeshi Hmgb1 Hmgcr Hmgn1 Hnrnpk Hp Hprt1 Hsd17b10 HSD3B Hspa8
Hspb8 Hspe1 Idi1 Ifngr1 Ifrd1 Igfbp2 Itih3 Itih4 Itpa Katnbl1 Kcna2 Kdelr2 Lage3 Lamtor2 Lamtor4 Lcn2 Ldha Ldhal1 Lgals3 Lsm5 Lsr Lypla2 Lyz2 Manf Mbl1
Mgmt Mgst1 Mif Mpc1 Mrpl17 Mrpl21 Mrpl28 Mrpl41 Mrps12 Mrps16 Mrps33 Mrps35 Mrps5 Msmo1 Mtx2 Mvd Mvk Myh9 Ndfip1 Ndufa5 Ndufb5 Ndufb7 Ndufs2 Ndufv2 Nedd8
Nfe2l2 Ninj1 Nipsnap3a Nme2 Notch2 Npm1 Nptxr Nqo1 Nsun2 Nupr1 Orm1 Ostf1 Pacc1 Pbld1 Pcbp1 Pccb Pdlim1 Pemt Perp Pfdn1 Pfdn5 Pgcka1 Pld2 Plin3 Plpp2
Pmpca Pmvk Pold4 Ppp2ca Ppp2cb Prdx1 Prph Psma2 Psma4 Psma5 Psma6 Psmb10 Psmb3 Psmb4 Psmb7 Psmb9 Psmc1 Psmc2 Psme1 Psme2 Pxmp2 Pyroxd2 Rab11a Rab5if Rack1
Rai14 Ran Rarres2 Rbbp7 Rbis Rbp1 Rdh10 RGD1561181 RGD1564906 RGD1565157 Rhoc Rnaset2 Rpl10 Rpl10a Rpl23 Rpl32 Rpl35a Rpl39 Rpl6 Rps10 Rps11 Rps15 Rps19 Rps20 Rps5
Rps6 Rps7-ps20 Rps8 Rpsa Rrp7a RT1-Da S100a16 Samm50 Scarb1 Sdcbp Sdf4 Sec11a Selenof Selenoh Selenow Serf2 Serpina10 Shmt2 Slc22a1 Slc25a20 Slc34a2 Smad5 Snrpb Snrpel1 Snw1
Sod1 Spon2 Spp2 Ssr2 Stmn1 Sub1 Sult1a1 Sult1e1 Tacr1 Tagln2 Tbca Tceal8 Tgoln2 Timm13 Timm21 Timm23 Timm8a1 Tm4sf4 Tm9sf2 Tmed2 Tmem14c Tmem150a Tmem183a Tmem256 Tmem50a
Tmem97 Tnfrsf12a Tprg1l Tpt1 Trir Trnt1 Tsen34 Tsku Tspan31 Tuba1b Tubb4b Tubb5 Txn1 Tyrobp Ubl3 Ugdh UGT1A6 Uqcrh Use1 Usp14 Vdac2 Vdac3 Vim Vmp1 Vps29
Vps51 Vrk3 Washc3 Wdr1 Wfdc2 Xpo1 Yipf1 Ywhag Ywhah Zc3h15-ps3

Down-regulated or lower (264):
Abca8a, Abcc2, Abcc6, Abhd14b, Abi1, Acly, Acox1, Acox2, Acsl1, Adh1c, Adipor2, Adora3, Ahcy, Ak3, Akr1c14, Akr1d1, Alb, Alcam, Ang, Anp32a, Apcs, Apoa2, Apoa5, Apoc1, Arg1,
Arhgef7, Aspg, Tat, Atp2b1, Atp5mc2, Atp5mc3, Avpr1a, Azgp1, Bkgd, C9, Ca3, Ca5a, Ccdc47, Ccdc80, Cd302, Cdc42, Cdc50a, Cdip1, Cdo1, Cebpa, Cideb, Cisd1, Clp1, Clpx, Cnot8,
Comt, Copz1, Cp, Cpb2, Cpd, Cpne3, Crat, Crb3, Creg1, Crot, Csad, Ctsc, Cxcl12, Cxxc5, Cyp2a2, Cyp2c11, Cyp2e1, Cyp2f4, Dcxr, Ddc, Ddx6, Dgat2, Dhtkd1, Dio1, Dlc1,
Dmgdh, Dnajc3, Dpyd, Dpys, Echs1, Eci3, Eef2, Egfr, Ei24, Enpep, Enpp2, Ethe1, F5, Fabp7, Fah, Fbp1, Fetub, Fmo1, Fmo3, Fmo5, Fos, Ftcd, Fth1, Furin, G0s2,
G6pc1, Gamt, Gbe1, Gckr, Gda, Gjb1, Glod5, Gne, Gnmt, Gnpnat1, Gucy1b2, Haao, Hacl1, Hal, Hao2, Helz2, Hrg, Hsd17b2, Hsd17b6, Hspa5, Icam2, Ier2, Igfbp3, Inhbe, Insig2,
Irf2bpl, Jpt2, Jun, Klf6, Klf9, Pnp, Klkb1, Kynu, Lamp2, Lcat, Lman1, LOC120101643, Lrp1, Lrp6, Ltbp4, Macrod1, Magt1, Maob, Marchf6, Mat1a, Med1, Msl2, Mst1, Mtarc1, Mtarc2,
Mtch2, Ndufb10, Ndufs7, Nedd4, Nfib, Nipsnap1, Nit2, Nlgn2, Nr0b2, Nr1h4, Nsdhl, Nsmaf, Nt5e, Ntmt1, Nudt4, Osgin1, Otc, P4hb, Pabir1, Pah, Papss2, Pck1, Pcsk7, Pdia4, Pecr,
Pgam1, Pgap2, Pgk1, Pgrmc1, Pgrmc2, Phb2, Pigr, Plg, Plpp3, Polg2, Pon1, Popdc2, Ppa1, Ppif, Ppp1r3c, Ppp2r1b, Ppp3ca, Prodh2, Psmg1, Rcbtb2, Rcl1, Rdh7, Retsat, RGD1565889, Rida,
Rmnd5a, Rnase4, Rps17, Rps3a, Sar1b, Sat2, Sc5d, Sds, Secisbp2l, Selenbp1, Selenoi, Selenop, Serpina11, Serpina3c, Serpina3m, Serpina3n, Serpind1, Serping1, Sert1, Sft2d2, Sgta, Slc10a1, Slc19a2, Slc22a18, Slc25a25,
Slc25a30, Slc27a2, Slc2a2, Slc37a4, Slc38a3, Slc39a8, Slc6a13, Slco1a1, Slco2b1, Smim14, Smpd1, Spcs3, Srd5a1, Stac3, Stt3b, SULT1C1, Sult2a1, Sumo3, Thnsl2, Tmed7, Tmem176a, Tob2, Tpcn1, Tst, Unc5a,
Unc93b1, Uso1, Usp38, Vegfa, Vkorc1, Vtn, Wbp1l, Xylb, Zbtb7a, Zfhx4, Zfp36, Zfp36l1, Zfp513, Znrf1
